CDK5RAP3
Homo sapiens, Harmonizome dataset CM4AI KOLF21J CRISPRi Gene Perturbation Atlas

CDK5 regulatory subunit associated protein 3. This gene encodes a protein that has been reported to function in signaling pathways governing transcriptional regulation and cell cycle progression. It may play a role in tumorigenesis and metastasis. A pseudogene of this gene is located on the long arm of chromosome 20. Alternative splicing results in multiple transcript variants that encode different isoforms. [provided by RefSeq, May 2013] (NCBI Entrez Gene Database, 80279)

Set type: gene perturbation
Association: gene-gene perturbation associations by differential expression of gene A following perturbation of gene B
Measurement: gene expression by RNA-seq

Increased expression (264):
DMBX1 MPP4 MYL7 PRR29 ABCA4 SERTM1 LEP FAM161B CLEC17A HIGD1C CCR9 CSNK2A3 MUC22 SLC37A2 NHLRC4 ACOT12 SH3TC1 APOBEC4 RASSF6 BMP3 TBX3 TAS1R1 CD34 LRRC73 TAS2R43
PCP4L1 PPP1R3G TGM6 A1CF CCNO LRRC31 C10orf53 TRPM8 MMP12 REP15 ICAM4 LGSN ASIC4 CACNG3 GALNT5 IL17B MYOZ2 GPR179 CLNK FOXC2 SPDYE6 FGL2 PCDHB4 BTLA TMEM151A
GLYAT HORMAD2 ACTL10 DDN SGPP2 KLRK1 PI16 LBHD1 SIX1 HLF ENPP6 ELAVL4 RLBP1 SACK1A SLC26A9 ROBO4 FOXD1 UCP1 OR2J2 ANXA10 CBLN3 TNS4 RGPD3 C10orf67 LRIT1
F2 COPZ2 LRRIQ4 NCKAP1L DAO SLC16A6 OLIG1 MYOM2 SLC23A3 C19orf38 MAP1LC3C ARSF CLDN9 GCK NPIPA7 GH1 C16orf78 MR1 TRARG1 CFAP61 ITGB3 HTR1B WDR97 SLC38A8 LHX5
BCL2L15 SVOP DCDC2B FBXO48 MAB21L3 FIBIN PCDHGA4 CRHR1 MUC16 ISL1 LORICRIN CCDC198 GPRASP3 SH2D1B CBY2 CLEC18B CXorf58 SPMIP3 LIF CPNE8-AS1 FAM240C SLC36A2 SPMAP2L GOLGA8N CASQ2
OPTC TMT1B CDH26 CDH22 TEX13C CPHXL MYADML2 TMA7B GFY LOC122526780 GPR150 ART3 NIPAL4 ASB7 TBPL2 BNC1 TRPC7 FNDC1 LRRC43 CCL27 KCNK7 TSNAXIP1 FRG2C RORC MAGEB17
CYP51A1 PLGLB1 C5AR1 TAF9B DNAJC28 FMOD TCF21 SRGN CLC AVPR1A SLC6A17 OR9A4 CXCR6 S100Z GLOD5 NOX3 GIPC3 KLF2 CAMK2A WFDC6 PHF24 AQP7 KCNS2 KLHL1 SLC13A5
MCHR1 GBP4 RASA1 ABCB4 HEXA HSP90B1 SPTBN1 ZNF100 MRPL33 MANF PSTPIP2 TMCC2 LMAN1 NPC2 IRF4 CRX EFCAB9 FBXO30 ZKSCAN1 NPR2 SND1 PTGR1 FRMD4B LTAP1 HSPA5
SPINT4 MCM3AP NBPF8 MFAP3L MPL GJA1 SELENBP1 ERICH1 UPB1 TFPI VPS37D ACO2 PILRA SEMA3G NOTCH1 POFUT2 SYT2 LSR ARMCX3 TRIML2 RP9 PTBP3 NAA10 MINK1 MRAP2
RNGTT TJP2 MRTFB IRS2 GMFB MRPL28 IPMK CRY2 STPG1 NFKBIA RBM19 TRAPPC10 SEC11C ZNF180 MCM8 CALR PIKFYVE ZNF740 EEF1AKMT2 RAD21 SPTSSB NEIL2 ETS2 SNAP91 NFS1
KCNIP3 STXBP5 EMILIN3 TRMU DNMT3A SLC35A5 C1orf202 ZFYVE28 LRRC59 KLHDC4 RASAL2 TRIM6 EYA3 YBEY

Decreased expression (148):
ID1, HTR1D, ZFP28, KRAS, SNRPN, UNC13D, RPS25, PAMR1, ZSCAN20, HLA-DRA, SCART1, DRC10, FUT1, UAP1, CHAF1A, CMYA5, PAFAH1B2, RANBP1, ADH6, MMP3, TTLL2, TLDC2, PCDHGA11, MFSD6L, KCNH1,
HSPB2, GRM6, CD38, ICAM5, DDX4, ACKR2, IL12A, DGCR6, OR2A1, DND1, SPMIP9, SOX8, IZUMO3, SPAM1, LMOD2, PCDHGA7, ZC3H12D, LRG1, CA9, DOK7, ADPRHL1, EDAR, EFCAB7, APOBEC2, FSCN3,
CDX4, FYCO1, SLC45A1, MTHFSD, SPAST, NQO2, BMERB1, IL23A, MRPS24, WDR74, STS, PABIR3, LYPLA2, SPATC1L, ATG7, PKIG, MROH8, RAB24, FANCB, PNPO, LYPD6B, ACHE, MYCL, TPI1, FAM133B,
STRN4, CTDSPL2, RSL1D1, PPP1R10, CNNM4, C22orf39, ARL11, PAM16, PGP, PPP5C, SERGEF, SUCLG1, RUBCNL, CWC22, PLCD3, TRIP13, RASGRP1, SLC22A31, TMEM213, ZNF296, KREMEN2, SHC2, CD101, FUT4, MAFA,
CDH15, GNG10, FASTKD3, CYCS, SPTB, C1orf56, DNM3, TDP1, BUD23, RAD54L, SFN, DDA1, EXOC5, CNBD2, NDUFB7, NUP210L, RHBDD3, MED19, RPL35, METTL1, CCDC169, ZNF140, PLEKHM1, AMT, SMARCB1,
GTSE1, ZNF292, MYCBPAP, NOP16, MRPS26, MKNK2, RGS16, ST6GALNAC3, HIPK2, RAB39A, NETO2, KRR1, NAA80, ACER2, MKLN1, MAPK1, SKIC3, TIMM8B, ENO4, KLHDC9, RUVBL1, RPS8, TMA7
